Gene list: CLK2 knockdown 96h HA1E
Species: Homo sapiens
Database: Enrichr library L1000 Kinase and GPCR Perturbations
Set type: genes differentially expressed after knockdown, knockout, mutation or overexpression of the named gene
Resource: https://clue.io/

Up-regulated or higher (300):
ABCC5, ABCD1, ABHD8, ACADL, ACKR5, ADAM18, ADRB3, AFF4, AKAP5, AKT2, ALMS1, ANKMY1, ANKRD26, ANP32CP, AP4M1, APOE, ARL15, ASB7, ASMTL-AS1, AVPR1B, BAG4, BBS10, BBS9, BCL2L10, BTN2A2,
BTN2A3P, BTNL2, C14orf93, CA5A, CACNA1G, CAPN11, CARS1, CASP5, CCDC186, CCDC25, CCKAR, CCT8L2, CDKL2, CEACAM4, CEP152, CEP290, CEP83, CFAP43, CFAP70, CHML, CHPF, CHRND, CHST10, CSF2, CTAGE11P,
CTAGE9, CTC1, CTNNA3, DAXX, DCHS2, DCLK2, DCUN1D2, DEF6, DEFA6, DLGAP1, DLGAP2, DNAH2, DNAJB4, DOC2A, DOCK5, DRC11, DRD3, DTNB, DUSP21, DYNC1I2, EEF2KMT, EFCAB6, EFNA4, ELP3, ELP6,
EPHB2, ERCC4, ERN1, FAABTP, FAM120C, FAM66D, FANCC, FANCF, FASTKD2, FBXO22, FCGR1A, FFAR3, FGF18, FLJ13224, FOXD2, FRMD4B, FSCN2, FSTL4, GDNF, GIPC2, GPR75, GRM8, GSTCD, GSTT4, GTF3C3,
H1-6, HDAC11, HEMK1, HIPK3, HMGN4, HOXA3, HOXB5, HSF2BP, IFNA6, IGF2R, IKBKB, IL13, ING2, INHBA, INHBE, INPP4A, JADE3, JAK3, KANSL3, KATNIP, KCNA2, KIF25-AS1, KIF26B, KIR3DX1, KLF8,
KLHL12, KLHL23, KMT2D, KPNA5, L3MBTL1, LAMA1, LATS1, LDAH, LENEP, LILRP2, LIMS3, LMAN1L, LOC100131298, LOC257152, LOC647070, LPL, LUZP2, MAGI1, MAP2K5, MAPK1, MASP2, MATCAP2, MATN1, MATN4, MCF2,
MED20, MED31, MED9, MICOS10P1, MMACHC, MOB1A, MPL, MTHFR, MTM1, MTMR10, MTNR1A, MTNR1B, MTRF1, MYCNOS, MYCT1, NAA35, NAT9, NCKIPSD, NEK1, NOS2, NOX3, NPY6RP, NSD3, NUS1P3, OBSCN,
OR12D2, OR3A2, OR7C1, OTULINL, PACC1, PCDHA5, PCK2, PDE4D, PDE7B, PEX1, PHAF1, PLCE1, PLEKHG3, PLPBP, POLR2A, PPEF1, PPP2CB, PPP4R2, PRDM16, PRELID3A, PRKAR1B, PRLH, PRX, PSORS1C1, PTPN11,
PTPN6, PXDN, QTGAL, RAB28, RAB6B, RAP1GAP, RBPJL, RFX1, RFX3, RFXAP, RHO, RLBP1, RNF32, RNF5, RNF8, RPA4, RPGRIP1, RPL28, RUNDC3B, S100A13, SAMD4B, SCAND2P, SCN7A, SCNN1G, SH2D3C,
SIKE1, SIRPB1, SIRT4, SLC14A2, SLC35A3, SLC4A5, SLC67A2, SOCS1, SOCS2, SOS2, SP4, SPDEF, ST20, STAM2, SULT1B1, SUPT20H, TAS2R7, TAT, TBC1D1, TBX10, TCL6, TEX28, TIMM50, TM2D1, TMEM39A,
TNFRSF10D, TNR, TNXB, TPSG1, TPT1, TRIM15, TRIM27, TSPY1, TTLL5, TTTY2, TUB, TUBA8, TYMS, UBTD1, ULBP1, URB1, USP53, UTY, VAMP5, VPS37C, WARS2, WRNIP1, YEATS2, YWHAQ, ZBED4,
ZBTB7B, ZC2HC1C, ZC4H2, ZKSCAN5, ZKSCAN8, ZNF154, ZNF184, ZNF205-AS1, ZNF208, ZNF235, ZNF277, ZNF362, ZNF385D, ZNF391, ZNF460, ZNF471, ZNF480, ZNF484, ZNF518A, ZNF592, ZNF614, ZNF79, ZNF8, ZNRF4, ZSCAN16

Down-regulated or lower (300):
YY1AP1, MAP7D3, SNTB2, LAMB4, SMAD4, DDX28, SLC12A3, EXTL1, TLE6, COL19A1, TRPM3, MAP3K20, HNRNPM, DYRK1A, HNF1A, PPP6R3, GH2, POU6F1, MAPK4, NCLN, CPT2, TMEM151B, FKRP, CACNG5, TCF20,
CENPO, CEND1, MBL1P, HCRTR1, PCDHGC3, PLA2G3, SPRR2C, TOP3A, TRD, MBD2, BNIP1, FAM193B, FOLR3, KRT36, ZNF688, EPS15, SP2, GGA2, SAFB2, TMCO1, KDM2A, IBA57, TARS2, GDAP1L1, ZNF335,
GHRHR, SMC4, NEUROG1, UBAP2L, CEP164, ATP6V0A1, RPL10, RBM25, NAGLU, TUBGCP2, ATF6B, MRPL9, PTRH2, OR7A17, SLC2A4, RNF40, TAOK2, TMEM160, CCDC85B, HERC3, C13ORF41, SARDH, PHLPP2, TMEM115, ZNF197,
TRADD, PSMD9, MAPK8IP3, GIPR, DNAJB12, SNRNP35, TRPV2, PAX5, HAND2, GTF2F1, EFNA5, FSHB, YJU2, POLR2K, CRYBA4, NCAPH2, MYO7A, CLK2, KRT37, MTSS2, PLEKHM1, RRP8, PIAS2, GTSE1, KRT84,
NACA2, FKBP15, ZFPL1, TEX41, COIL, PTGFR, FMO6P, TRA2B, NOP14-AS1, CNTNAP1, DDX47, LYN, PPAN, RGS11, TOE1, DDX19A, CHAF1A, TREM1, EIF5, SEC14L3, RBM26, MYO5A, QRICH1, SRRT, OR6A2,
ATP6V1G2, DNPH1, INSRR, EMC3, LIMD1, ACADS, UBE4A, HNRNPH3, UCP3, SYP, SQSTM1, KAT6A, OCLM, RHBDL1, ZSWIM8, CRHR1, LARGE1, KIR2DS5, MRPS28, SRSF1, HNF4A, RUNDC3A, AURKA, APBB1, RNF10,
SIRT6, CDC25B, PRDM2, PKD1, PDGFRA, EIF2B3, ZBTB7C, GNAI1, C1orf159, GTPBP1, ETV3, GALK2, KRT32, CLK3, F11, AUNIP, POMC, PPIAL4A, GRIP2, SRSF7, ETV4, GFER, FGF23, NOL12, P2RX3,
LINC00474, CLPX, MED6, TMEM161A, KMT2A, USP29, ASIC4, FUT5, REM1, DENND4B, CSNK1E, GLOD4, FETUB, SRSF2, TRIP11, LMAN2, USH2A, BMP3, OPRL1, PLAAT2, GRIK5, CLDN9, CDK16, MAPK1IP1L, PCIF1,
AARS1, DDX39A, SON, SDHB, MAMLD1, IFFO1, EBNA1BP2, KCNQ2, VAC14, KRT3, AVPR2, MGAT5, LRTM1, GPR173, TCERG1, ADGRB2, SYNE1, ACTL6B, YY2, MRPL20, SLC25A44, S100G, GALR1, CFAP46, GPATCH3,
PTEN, ILF3, FAM174C, GPR107, H3-4, OTUD7B, XPNPEP3, TUBB6, RPL7, RDH8, IKBKE, UBR5, PGP, TIMELESS, SGF29, RAD51, FGF22, BICDL1, AGFG2, NDST2, SFPQ, DCAF15, EEIG1, PITX1, RMND5B,
NTN3, RBM22, CYP2F1, IL23A, IDUA, NIN, VPS4A, GRTP1, CCDC28B, ZNF35, RECQL5, LOC100294145, ZDHHC6, GUCA1B, PIK3C3, EIF3A, PATZ1, SRSF3, RCE1, ADAMTSL4, TRPC4, KLHL18, DCAF1, ATP5F1A, ABHD14A,
TIMM17A, ABCC8, H2AP, TARDBP, TPI1, SLC34A1, ZC3H7B, TSPAN9, IPPK, DUS2, CNNM3, PRKCG, VPS51, ANXA2P3, ARHGEF12, VPS11, CACNA1C, AMH, RNLS, PEAK1, GPR31, DPAGT1, POLR2L, NOP56, LRRC14
